Organism: Homo sapiens
Source: Harmonizome dataset LINCS L1000 CMAP Chemical Perturbation Consensus Signatures
Set type: small molecule perturbation
Association: gene-small molecule associations by differential expression of gene following small molecule perturbation
Measurement: gene expression by L1000 assay

Increased expression (2):
TOMM34 APPBP2

Decreased expression (2):
ISOC1, ZMYM2

Gene list: benzocaine
A benzoate ester having 4-aminobenzoic acid as the acid component and ethanol as the alcohol component. A surface anaesthetic, it is used to suppress the gag reflex, and as a lubricant and topical anaesthetic on the larynx, mouth, nasal cavity, respiratory tract, oesophagus, rectum, urinary tract, and vagina. (Chemical Entities of Biological Interest Ontology, CHEBI_116735)
